BRD-K33573676
Homo sapiens, Harmonizome dataset LINCS L1000 CMAP Chemical Perturbation Consensus Signatures

Set type: small molecule perturbation
Association: gene-small molecule associations by differential expression of gene following small molecule perturbation
Measurement: gene expression by L1000 assay

Increased expression (186):
ADNP2, ERCC6L, DYRK1A, MEPCE, NUP50, HNRNPM, LCK, KRT13, ZNF518A, KBTBD4, RAC1, BICRAL, CD2, USP21, APOM, QRICH1, UBP1, TAF5, WDFY3, COL6A3, MAPRE1, SALL1, MCM9, PCF11, CHFR,
EP400, GZMK, MAPK6, ACKR1, KDM3B, PHLPP1, CNOT9, RBL2, SF3B3, PLAA, MTARC1, NAP1L2, KIF4A, NCOA1, SETD2, ZMYM4, ARHGEF12, TNKS, ARHGAP19, RNF38, FBXO7, CCL4, ALMS1, ZNF638, IRX5,
FZD7, CLASP1, DDX6, GLUD1, SEC16A, MORC3, FUBP3, PHF3, ZBTB5, PZP, RIPOR2, UBE2Z, ERLIN1, TATDN2, ZCCHC14, DOP1A, RBM14, DUOX2, SOCS6, FAM193A, PBX1, PPP4R1, THBS4, HMGN2, CASC3,
BCL11B, KLF11, EGOT, TXLNA, LTF, HMGN3, SYNE1, PSME3, CEBPD, GON4L, YLPM1, YTHDF3, SOCS5, STK26, ARCN1, ZCCHC8, SENP6, INTS6, CCL19, UBE4B, S100A8, TOPORS, KRT15, CABYR, ZNF257,
CREBBP, KEAP1, ZBED1, BIRC2, JCHAIN, STAU1, FOXM1, RERGL, TBC1D5, ALDH8A1, GTF3C2, SBNO1, HBBP1, SLTM, HAUS3, SGMS1, SOX11, HMG20A, IL1RN, SIRT1, DCLK1, EPHX2, CHUK, FECH, WRN,
PABPC1, ZCCHC2, MAPK1IP1L, SIRPG, ZBTB40, PPM1H, SNRNP200, SELE, HMGXB4, ZNF84, SLC34A1, CXCL9, GOLGA4, RSBN1, CA14, PAPOLG, DPF2, FAM184A, ATAD2B, ZNF142, CTSG, SRRM1, APBA2, NCSTN, CDC25A,
ANKRD12, FYB1, DHX15, HOXC10, TRAT1, HHIPL2, BCLAF1, MRPL49, SLC22A3, MPHOSPH10, BLTP3B, GCNT2, DCAF8, THUMPD1, CAMP, ACADSB, AQP3, KIT, CCDC88C, ST7, CROCCP3, TAT, STAG1, PIK3C3, NUP153,
DIO1, CTCF, AGPAT1, RABGAP1L, PIK3C2G, P2RY13, LRRC15, BCAN, NAV3, DHX29, ZNF764

Decreased expression (183):
FCHO1 HMOX2 CTTN CAMK1D RGCC SGCE BDH1 IFT57 KLK8 EPS8L3 LAMTOR2 CDHR5 EDN1 ADAM17 HTR1E ZNF224 PPP5C SERGEF CRYBB2P1 RAB40B PALMD CARHSP1 PROCR CAPN5 DCTPP1
CYB5B DDA1 AGPS SLC19A3 ABCF2 SLC6A4 PAFAH1B3 RHOC SCN3B B3GNT3 CBLC MYRF UTRN KLK10 NT5C NAA10 SOX4 KLK7 CORO2A RUFY2 DENND3 ZNF706 PFDN6 FCRL2 CYP46A1
FKBP5 COL8A1 AP1S1 GATA4 TMEM160 APH1A LY6H LAMA3 MEG3 CHODL GIPC1 AQP8 TUBA8 TMEM40 MYO1A ABI2 LRRC42 POF1B INHBB PRKAG2 INHBC PRSS3 POM121 KDM4B ACYP1
ZNF428 MAPK14 UEVLD SHB VIL1 RAPGEF3 OTUB2 JPT1 SIGMAR1 SYNGR2 BAD BAX ELAVL1 FH PNMT MPST EXD3 BICD1 CDX1 NTSR2 SIRT2 TSPAN31 PTK6 GABRE SEC61A2
ROBO3 TNFSF14 IL36RN KRT83 PLAAT3 RASSF7 PDCD5 COG4 ARRB1 MRPS15 PARD6A STK4 PMEPA1 ST6GALNAC4 EDC3 COL17A1 ZNF286A ADAP1 NOD2 POLR2J2 CALML4 ZNF205 SLC6A11 AKR1C3 IQSEC3
GNB1L DNAJB5 CYP17A1 TBXA2R MRPS7 PML SHANK1 ITPKA GDF10 P2RX5 ARHGDIG ZNF665 DOK5 GCNT4 CLCN2 L1CAM HTR3A TSHZ2 LAMP5 SST DGCR6L SLC39A4 SLC35F6 OSGEP MRPS12
AMIGO2 MYCNOS TTPAL EMD ARL4D BET1L CALR PKD1L1-AS1 POPDC3 CDK5R2 PSD4 PEX16 ADGRF1 HNRNPF CCNJL PMVK PRNP PLK3 RAB8B MEP1A ACOT11 CELF3 GUCY2C SCP2 PRKACA
IDH3A RAB3A KLF4 TUBBP5 LGALS4 ADCYAP1R1 EFNB1 TRPM8
